# NFATC2

Organism: Homo sapiens
Source: Harmonizome dataset CM4AI KOLF21J CRISPRi Gene Perturbation Atlas
Set type: gene perturbation
Association: gene-gene perturbation associations by differential expression of gene A following perturbation of gene B
Measurement: gene expression by RNA-seq

nuclear factor of activated T-cells, cytoplasmic, calcineurin-dependent 2. This gene is a member of the nuclear factor of activated T cells (NFAT) family. The product of this gene is a DNA-binding protein with a REL-homology region (RHR) and an NFAT-homology region (NHR). This protein is present in the cytosol and only translocates to the nucleus upon T cell receptor (TCR) stimulation, where it becomes a member of the nuclear factors of activated T cells transcription complex. This complex plays a central role in inducing gene transcription during the immune response. Alternate transcriptional splice variants encoding different isoforms have been characterized. [provided by RefSeq, Apr 2012] (NCBI Entrez Gene Database, 4773)

Increased expression (242):
GABRA6, PSCA, WDR64, NUDT18, TMPRSS3, TMPRSS4, TMEM121, SETSIP, BFSP2, FCMR, ARPP21, TDRD6, HCRTR2, TRIM74, SLC22A8, OSTN, ABCA9, NOTUM, FAM228A, ZNF556, FOXN4, KRT86, ITIH2, IRX1, ZC3H11B,
CCER2, GPD1, OTOF, C5orf46, CEACAM20, CDCP2, WNK4, GPR35, AMIGO3, THEMIS, LVRN, FAM9B, PMCH, AMY1A, GPR78, NRSN1, SPI1, MT4, ASB10, C10orf67, CELA2A, CPNE6, TBX20, HBA2, USH1G,
P2RY6, RGS21, PLB1, MS4A13, PCDHA8, CCIN, CATSPER3, CBLN3, FCER2, VSX2, CHRD, TUBA3E, MYH15, REG4, NTRK1, OOSP1, HLF, PCDHB6, LTF, GLYAT, PGBDF, TNFSF15, SH2D7, OR2AG1, MROH5,
TRIM15, PGAM4, SPAM1, ELF5, NYAP2, ASB15, SLC6A4, FAM167A, ZSCAN5B, MS4A4A, BEST3, LILRB5, AHSG, APOC2, CHRNA2, ITGB2, MYZAP, ANKRD55, MORN5, SIGLEC11, OR4D2, UBXN10, KLK4, C20orf144, PEAK3,
CLEC4G, CPHXL, AKR1C8, CYS1, EMP1, CLEC20A, RPS26, ISLR, SYT15B, SMIM32, LYPD5, SYT5, SLC17A2, STRC, BHLHA15, GOLGA8T, RIIAD1, SPMIP1, ART1, RBM24, ETV3L, ARHGAP40, SH2D1A, PNMA6F, OR13G1,
LGALS14, IGIP, FAIM2, NAT1, IL26, COXFA4L3, CPA2, HOGA1, SYNE3, CLDN34, ADAM29, NELL1, CCDC187, PLAAT2, LCP2, APOL2, KRT15, H1-6, DBX2, SQOR, PIK3C2G, PRRX1, CARNS1, BTNL2, AQP8,
SLITRK6, FAM177B, PLET1, CALHM3, EMX2, C4BPA, TRADD, CFAP107, TUBA8, LCN1, CENPVL3, SFTPA1, TAS2R46, ZW10, SCRG1, TTC23, FAM117A, ZDHHC2, RINT1, MAD2L1, IRF2BPL, DCTN5, FASN, SEC11A, TIGD5,
ATP6AP1, KDELR2, NTPCR, MRPS23, PNMA6A, PARP10, HMBOX1, PCDHB13, SRSF9, LDHC, ESD, TMEM236, HES2, AGXT2, SLC15A5, SNPH, PKHD1L1, HSD17B2, DNAAF2, ARHGAP45, UBE2F, RPS20, EXOSC8, PITX2, ERICH6,
E2F6, TSPAN3, DPH2, SDK2, UEVLD, LSM1, CSNK1G2, GNG10, ITGA6, GOSR1, MRPL16, LPIN1, TAS2R4, MTMR1, SIDT2, IGF2R, MRPS16, ZNF280B, PSTPIP2, SKIC2, DTNB, SFTPD, ACOT2, NUDT15, NEFM,
B4GAT1-DT, CFAP92, CBLL1, ATP11A, CDK2AP1, RPL37, RPS15, PCK2, SRF, ABHD18, TSC22D4, NMRK2, ZNF670, METTL22, STRADB, KLF3, TMEM147

Decreased expression (103):
- TINCR (TINCR ubiquitin domain containing)
- GOLM1 (golgi membrane protein 1)
- SHANK1 (SH3 and multiple ankyrin repeat domains 1)
- LDHD (lactate dehydrogenase D)
- SHBG (sex hormone binding globulin)
- SYCE3 (synaptonemal complex central element protein 3)
- ACTL8 (actin like 8)
- ZCCHC18 (zinc finger CCHC-type containing 18)
- PCDH12 (protocadherin 12)
- SLX1A (structure-specific endonuclease subunit SLX1A)
- LRRTM2 (leucine rich repeat transmembrane neuronal 2)
- TRIM55 (tripartite motif containing 55)
- MAP1LC3C (microtubule associated protein 1 light chain 3 gamma)
- ARHGEF15 (Rho guanine nucleotide exchange factor 15)
- TMEM204 (transmembrane protein 204)
- MBLAC1 (metallo-beta-lactamase domain containing 1)
- TTC22 (tetratricopeptide repeat domain 22)
- TTR (transthyretin)
- UPK1B (uroplakin 1B)
- EIF4E1B (eukaryotic translation initiation factor 4E family member 1B)
- CCDC170 (coiled-coil domain containing 170)
- DNAI7 (dynein axonemal intermediate chain 7)
- NIBAN3 (niban apoptosis regulator 3)
- ADRA2A (adrenoceptor alpha 2A)
- LRRC63 (leucine rich repeat containing 63)
- ADAD2 (adenosine deaminase domain containing 2)
- FETUB (fetuin B)
- CELA1 (chymotrypsin like elastase 1)
- PRSS36 (serine protease 36)
- DUSP8 (dual specificity phosphatase 8)
- AADACL3 (arylacetamide deacetylase like 3)
- LRRN4CL (LRRN4 C-terminal like)
- DNAJC6 (DnaJ heat shock protein family (Hsp40) member C6)
- CDH26 (cadherin 26)
- PPEF1 (protein phosphatase with EF-hand domain 1)
- ERCC5 (ERCC excision repair 5, endonuclease)
- APC2 (APC regulator of Wnt signaling pathway 2)
- CD109 (CD109 molecule)
- NNAT (neuronatin)
- ABHD3 (abhydrolase domain containing 3, phospholipase)
- TXNDC5 (thioredoxin domain containing 5)
- USP39 (ubiquitin specific peptidase 39)
- IGFLR1 (IGF like family receptor 1)
- ZNF276 (zinc finger protein 276)
- KIAA0753 (KIAA0753)
- NLGN3 (neuroligin 3)
- SUMF2 (sulfatase modifying factor 2)
- FGFBP3 (fibroblast growth factor binding protein 3)
- OXR1 (oxidation resistance 1)
- POLM (DNA polymerase mu)
- RAB19 (RAB19, member RAS oncogene family)
- AP3B1 (adaptor related protein complex 3 subunit beta 1)
- UGT8 (UDP glycosyltransferase 8)
- MMP16 (matrix metallopeptidase 16)
- XRCC4 (X-ray repair cross complementing 4)
- SCLY (selenocysteine lyase)
- USP9X (ubiquitin specific peptidase 9 X-linked)
- CLN8 (CLN8 transmembrane ER and ERGIC protein)
- KCTD19 (potassium channel tetramerization domain containing 19)
- BUB1B (BUB1 mitotic checkpoint serine/threonine kinase B)
- PFKFB1 (6-phosphofructo-2-kinase/fructose-2,6-biphosphatase 1)
- KLRB1 (killer cell lectin like receptor B1)
- CCNP (cyclin P)
- RSPO2 (R-spondin 2)
- RASSF3 (Ras association domain family member 3)
- PTCD2 (pentatricopeptide repeat domain 2)
- CIBAR1 (CBY1 interacting BAR domain containing 1)
- LONRF1 (LON peptidase N-terminal domain and ring finger 1)
- CARD14 (caspase recruitment domain family member 14)
- CAPN11 (calpain 11)
- TNFSF13B (TNF superfamily member 13b)
- RAB33A (RAB33A, member RAS oncogene family)
- IFT25 (intraflagellar transport 25)
- NOAZFP (nucleolar atypical zinc finger)
- FOXK2 (forkhead box K2)
- PLCB2 (phospholipase C beta 2)
- WSCD2 (WSC domain sialate O sulfotransferase 2)
- LCN15 (lipocalin 15)
- TMPRSS11E (transmembrane serine protease 11E)
- LKAAEAR1 (LKAAEAR motif containing 1)
- CD70 (CD70 molecule)
- UFD1 (ubiquitin recognition factor in ER associated degradation 1)
- BCL2L1 (BCL2 like 1)
- KLHL11 (kelch like family member 11)
- ADAMTSL3 (ADAMTS like 3)
- ZNF776 (zinc finger protein 776)
- ATG4D (autophagy related 4D cysteine peptidase)
- CFAP95 (cilia and flagella associated protein 95)
- ADNP (activity dependent neuroprotector homeobox)
- CLUH (CLUH binding protein of NUMT mRNA)
- PDK1 (pyruvate dehydrogenase kinase 1)
- C1orf50 (chromosome 1 open reading frame 50)
- PDCD2L (programmed cell death 2 like)
- LNX2 (ligand of numb-protein X 2)
- DCUN1D3 (defective in cullin neddylation 1 domain containing 3)
- QRFPR (pyroglutamylated RFamide peptide receptor)
- PHACTR4 (phosphatase and actin regulator 4)
- MEIOB (meiosis specific with OB-fold)
- CHRNA4 (cholinergic receptor nicotinic alpha 4 subunit)
- TUBD1 (tubulin delta 1)
- NDE1 (nudE neurodevelopment protein 1)
- LCAT (lecithin-cholesterol acyltransferase)
- CGGBP1 (CGG triplet repeat binding protein 1)
